Organism: Homo sapiens
Source: Enrichr library L1000 Kinase and GPCR Perturbations
Set type: genes differentially expressed after knockdown, knockout, mutation or overexpression of the named gene
Resource: https://clue.io/

Up-regulated or higher (300):
AAK1 ABCD2 ABI2 ACOT11 ADAM18 ADAM30 ADARB2 ADCK2 AFF3 AKAP11 AKAP8L AKIRIN2-AS1 ALKBH4 ANGEL2 ANKLE2 ANKRD26 ANXA2P3 AOC2 API5 AQP4 ARHGEF17 ATF2 ATF7 ATP6V0A2 ATRX
BCL2L10 BMP8A BRWD1 BTG4 BTN2A3P C2CD2L C9orf40 CBLIF CBLL1 CCNT2 CDC42BPA CDC5L CDH9 CDYL CEBPE CFAP70 CHIA CHKA CHRNA6 CHRNE CLCNKB CMA1 CPNE6 CPNE7 CRYBB2P1
CUL4B CUL7 DAB1 DBT DCAKD DCLK2 DGCR5 DKFZP434A062 DLG1 DMWD DNAH3 DNM1 DOCK5 DRD1 DRD3 ELK4 ERCC4 ERICH1 ETV3 EXOC6B EZH1 FAM224A FASTKD2 FER1L4 FLJ11710
FOXN2 G3BP1 GABPB1 GAD2 GDF9 GDPD3 GGTLC2 GIPR GLRA1 GMEB2 GNL3LP1 GPR50 GTSE1 GUCY1B2 H2AC15 H3C6 HIPK3 HLA-DOA HMHB1 HNRNPM HYDIN IDI2-AS1 IFNA10 IFNA6 IFNW1
IGH IKZF5 IL1RAPL1 IL26 IL9 ILF3 INCENP INPP4A INTS6 IQSEC2 IRS4 IVD JAK3 JPH2 KCNIP2 KCNJ4 KCNMB3 KCTD20 KDM6A KIF5A KIR3DX1 KNL1 KNOP1 KPLCE KPNA5
KRI1 KRTAP1-3 KRTAP4-7 KSR1 L3MBTL1 LARP4B LCMT2 LHCGR LIG4 LOC100130354 LOC100294145 LOC157562 LOC730227 LOXL2 LPCAT4 LRRN2 MAG MAGEC2 MAPK11 MATN4 MCF2 MCHR1 MDFIC MED18 MLLT10
MUC1 MZT2B N4BP2L2 NAA35 NCBP1 NCOA3 NEURL1 NEUROD4 NEUROG3 NF1 NHERF4 NOP14 NOS1 NRF1 NSD2 NSD3 NSUN7 NTSR2 NUCLEOLIN NUP50 OTOF PADI3 PALB2 PAWR PDE1B
PDIA2 PDS5B PFDN4 PIN1P1 PKN2 POFUT2 POLR1C PPP1R10 PPP2R5D PPP4R2 PRELID3A PRKACG PRKAG2 PRPS1L1 PTPN11 PTPRR PVT1 RAD52 RADX RAI1 RAPGEF3 RASGRF1 RAVER2 RBM19 RBM26
RBM5 RERGL REV1 RGSL1 RIF1 RLBP1 RNF126P1 RPAP1 RPS15 RRN3P1 RSRC2 RUFY3 RUNX2 SAFB SBNO1 SCAMP1 SEC31B SF3B1 SGK2 SHISAL1 SIK2 SIN3B SLC1A6 SLC25A40 SLC49A3
SLC8A1 SMC5 SNIP1 SNTB2 SP3P SP4 SRPK1 STK4 STX11 SUPT20H SUPT3H SYCE1L SYT5 TAAR2 TAF4B TAOK2 TAP2 TBC1D1 TBL1Y TBX19 TEP1 TEX13B THAP11 TIAM1 TLE1
TLX1 TMC7 TMF1 TMSB10 TNFRSF8 TNFSF11 TOE1 TREML2 TRGV5 TRIM33 TRMT2A TRPC3 TRPC5 TRPV5 TTC22 TUBA8 TYRO3 U2AF2 UBC UBXN7 UGGT2 UPF3A UPK2 UPK3A URB1
USP34 USP46 VILL VPS37A VPS53 VWA7 WDFY3 WSCD2 YIPF4 ZC3H7A ZKSCAN3 ZKSCAN5 ZNF211 ZNF224 ZNF236 ZNF257 ZNF276 ZNF335 ZNF343 ZNF460 ZNF518A ZNF710 ZNF771 ZNF79 ZNHIT2

Down-regulated or lower (300):
ABCA7, ABCB11, ABCC6, ACE, ACSM1, ACTL7B, ACTR5, ADAMTS8, ADRA1B, AGO1, AKAP4, AKAP6, ALK, ALOX12B, ARMCX4, ARMH3, ARSD, ART4, ASB4, ASIC4, ASIP, ASL, ASMT, ATP11A, ATP6V1F,
AZGP1P1, BCO1, BDH1, BTBD7, BTF3P11, C13ORF41, C1QBP, C8A, CA5A, CAAP1, CACNA2D1, CACTIN, CBFA2T2, CBX8, CC2D1A, CCDC22, CCL16, CD300C, CDH22, CENPO, CEP72, CHMP4A, CIDEB, CLTA, CNOT9,
CNTRL, COX10, CPLANE2, CRHR1, CYP2R1, DCLRE1A, DDO, DDX19A, DGKQ, DHODH, DHRS7, DNAJB12, DNAJC16, DNAJC28, DNAJC4, DOK2, DOP1A, DRG2, ECH1, EEF1A1, EEF1G, EFCAB11, ELAC2, EPB41L4A, EPHA1,
EPPIN, ERC2-IT1, EXTL3, F11, FAM186A, FAM66D, FARS2, FBXL8, FBXO40, FES, FGF22, FLOT2, FMNL1, FOXL1, FRMPD1, FRS3, G6PD, GABRG3, GALK1, GCGR, GNAO1, GPR137, GPR4, GPR75, GTF2A1,
GTPBP1, GUCA1A, GUCY1A2, H2AP, H2BC15, HDAC6, HECTD3, HES2, HEXA-AS1, HIF1AN, HNF4A, HOXD9, HR, HRH2, HTR1D, HTR7, IBA57, ID2B, IGHA1, IGHG1, IGLV6-57, IKZF4, IL17RC, IL1RAPL2, IL2,
IL23A, IMPG2, INO80B, INSRR, IRF2BP1, IRGC, ITGAL, KAT8, KCNC2, KCNC4, KDM4C, KDM8, KIAA0586, KLHL22, KLK13, KLK15, KRT37, LGALS13, LHX5, LIMK1, LINC00474, LINC01558, LINC01587, LMAN2, LMX1B,
LOC100287590, LOC100506571, LPAL2, LPAR4, LRCH4, LRTM1, LTB4R, LZTR1, MAGEB4, MAGEL2, MAPK8IP1, MASP1, MED25, MIA2, MMACHC, MRPL20, MRPS12, MRPS18C, MRTFA, MYBBP1A, MYBPC3, MYH15, MYLK3, NAA80, NACA2,
NCR1, NDUFAF5, NF2, NKX3-2, NMT1, NPFFR1, NR1I3, NSD1, NUP160, OAZ3, OCM2, ONECUT2, OPN1SW, OR10C1, OR5I1, OSGIN2, OTUD7B, P2RX3, PACC1, PAX9, PBOV1, PCDHGA11, PCNX2, PDHA2, PELP1,
PEX10, PEX16, PIK3R2, PKD2L2, PKNOX1, PLCB2, PMS2P4, PON1, PRAMEF12, PRDM5, PRKAA2, PRORP, PTPN6, PYGO1, R3HDM4, RBBP9, RBM17, RENBP, RIN3, RING1, RMND5B, RNF141, RNF31, RPL19, RPL21,
RPL30, RPL37, RPL41, RPL7A, RPL9, RPLP0, RPS10, RPS12, RPS13, RPS18, RPS20, RPS23, RPS27A, RPS29, RPS3A, RPS4X, RPS4Y1, S1PR2, SARDH, SCIN, SDHB, SEC14L4, SERPINF2, SHPK, SIRT4,
SLC10A3, SLC19A4P, SLC1A7, SLC22A1, SLC25A22, SLC25A44, SLC2A2, SLC35A2, SLC4A1AP, SLCO5A1, SMAD9, SMPD1, SPINT3, STXBP2, SUPT6H, SYN3, SYT12, TBX5, TBX6, TCP10L, TEX13A, TFDP3, TFR2, TGFB1, THOC5,
TIMP1, TMEM242, TOLLIP, TOP3A, TP53AIP1, TRMT9B, TSPAN9, TSSK1B, TUBB7P, UBE2D4, UPB1, VIPR2, VPS11, VPS33B, ZBP1, ZBTB7C, ZFPL1, ZNF16, ZNF174, ZNF205-AS1, ZNF280B, ZNF821, ZNRF4, ZP2, ZSCAN2

Set: FGFR4 knockdown 96h A549
